Set: CPC006 HCC515 24H-betamethasone-10.0
Species: Homo sapiens
Database: Enrichr library LINCS L1000 Chem Pert
Set type: genes differentially expressed after treatment with a drug or compound
Resource: https://clue.io/

Up-regulated or higher (81):
ABHD2, ACAA2, ADCY9, ADGRG1, ADH5, AGPAT5, ALMS1, ANP32A, ANPEP, ANXA7, AOX1, APEH, APOBEC3A, APOBEC3B, APOE, ARFIP1, ARID5B, ASB4, ASGR2, ATP2B2, ATP6V0E1, ATP7A, BCAP29, BTBD2, BUB1,
C11orf71, C14orf93, CACNG4, CACNG5, CALM1, CCL18, CD6, CD80, CERS4, CLCNKB, CLSTN3, CNOT3, CNOT8, CYP1A2, CYTH1, DLG3, DNAJA2, DPF2, DSC2, EHD2, ELAVL4, EPS15, ESR1, ETF1, FBXL12,
FOSL1, FRZB, GCLC, GLP2R, GTF2H2B, HTR5A, IFI44L, IFT81, IL16, IQSEC3, ITCH, ITGA8, LAP3, LGI1, LHCGR, NALF2, NTRK2, OR10J1, PLXNA1, POLR2E, PRCP, PWP1, RAP1GAP, RASGRF1, SCCPDH,
SMNDC1, TIPARP, TMEM132A, TRIM13, WASHC3, WIPF2

Down-regulated or lower (84):
CLEC4M ADAR COL4A6 FMO5 FOLH1 CDH4 IGFALS CRNN GAPDH LSR GOLGA2 BHLHE40 APAF1 SMC1A CD8B ANKRD2 GDI2 SH3BP5 CACYBP FERMT2 MPP3 RAC2 TRAPPC6A JPT2 ARHGAP35
SLC37A4 AGPAT4 ADGRA2 FDFT1 HAX1 MAPKAPK2 ADAM23 BLZF1 TCERG1 AKR1B1 CLINT1 GPRASP3 NOSIP MVB12B AQP1 PUF60 BCLAF1 ATP2A3 COL16A1 CALY CA4 SACK1E BIN3 AICDA TFAP2A
AMD1 CDKN2D AKT1 PXN AMACR CHRNA4 CPNE6 CD84 CAT CCHCR1 PPWD1 CYLD APOBEC3G DRAM1 GPR161 ATRX ACSBG1 SNHG20 CA14 ST6GALNAC2 PIGB FUBP1 INHBE ARHGAP4 LINC00574
GPATCH3 PROS1 FAM149B1 COX7A2 COL11A1 LHX1 RECK COL10A1 CARMIL1
